GSE120612 7 V 1 ETOPOSIDE HUMAN
Homo sapiens, Enrichr library RummaGEO DrugPerturbations 2025

Study: GSE120612
Set type: genes differentially expressed after treatment with a drug or compound
Resource: https://rummageo.com/

Up-regulated or higher (1203):
AARSD1, ABCA2, ABCA9, ABCD2, ABCF1, ABHD12B, ABR, ACBD6, ACKR5, ACP2, ACSL1, ACSM1, ACVR2A, ACVRL1, ADAD2, ADAMTS1, ADAMTS10, ADAMTS12, ADAMTS18, ADAMTS7, ADAP1, ADCK5, ADCY6, ADGRA3, ADGRD1,
ADGRG1, ADRA2C, AGAP3, AGPAT3, AIF1L, AKAP9, AKR1C3, ALCAM, ALDH1A1, ALOX15B, AMBP, AMER1, AMER2, AMOTL2, ANAPC11, ANGPTL2, ANKRD31, ANKRD34A, ANKRD44, ANKRD50, ANKRD7, ANKS1B, ANKS6, ANO1, ANO2,
ANO5, ANTXR2, ANXA2, AOAH, APBB1, APLP1, APLP2, AQP5, AREG, ARHGAP26, ARHGAP29, ARHGAP39, ARHGAP42, ARHGEF10, ARHGEF10L, ARHGEF11, ARHGEF12, ARID3A, ARID3C, ARID4B, ARK2C, ARL10, ARL4C, ARL6, ARL9,
ARNT2, ARRB1, ARSL, ASPH, ASPHD1, ASPNAT, ATP10A, ATP1B1, ATP2B4, ATP8B4, ATXN1, B3GAT1, B3GNT5, B4GALNT1, BAG3, BAMBI, BATF3, BAZ2B, BCAR1, BCL11B, BCL6, BHLHE40, BIN1, BIVM, BIVM-ERCC5,
BMP2, BMP3, BNC2, BOP1, BRME1, BTG3, C10orf71, C1QL4, C21orf58, C3AR1, C4orf50, C4orf54, C8orf82, C8orf88, CA13, CA5B, CACNA1H, CACNG6, CADM2, CADM4, CALD1, CAMK2D, CAMSAP2, CAPN11, CAPN14,
CAPN9, CAPSL, CARD16, CARD8, CARMIL2, CARS2, CASP1, CASP10, CASP3, CAVIN4, CBX1, CCDC149, CCDC34, CCDC81, CCDC88B, CCDC92, CCM2L, CCN2, CCNI, CCR7, CCSER2, CD101, CD1E, CD276, CD302,
CD52, CD59, CD6, CD8A, CDC42EP3, CDH2, CDKN2A, CDYL2, CEBPA, CEMIP2, CHD3, CHFR, CHI3L2, CHMP6, CHPF, CHRD, CHST3, CHTF8, CKB, CLDN12, CLEC11A, CLEC3A, CLIC2, CLMB, CLN6,
CLU, CMBL, CMTM3, CNFN, CNIH4, CNKSR2, CNKSR3, CNN2, CNN3, CNTLN, CNTNAP2, COCH, COL24A1, COL26A1, COL27A1, COL4A1, COL4A2, COL6A1, COL9A2, COMMD5, COTL1, COX17, COX19, COX20, COX4I1,
COX6C, COX7A2, COX7B, CPA6, CPED1, CPLANE1, CPNE8, CPSF1, CRAT, CREB3L3, CREB5, CRIP2, CRMP1, CRYBG3, CRYL1, CSF1R, CSTB, CTNNA2, CTNND1, CTSH, CTTN, CTXN1, CUX2, CXCL16, CYP4V2,
CYRIA, CYS1, CYSLTR2, D2HGDH, DACH1, DAND5, DCLK2, DDAH1, DDX39B, DECR1, DEF8, DELE1, DENND2A, DENND3, DENND6B, DESI2, DGAT2L6, DGKG, DHCR24, DHFR2, DHRS7, DIRAS1, DKK1, DLG5, DLGAP3,
DLGAP4, DLL1, DMD, DNAJC15, DNMT3A, DOC2A, DOCK1, DOK2, DOK4, DPCD, DPYD, DRAXIN, DRC11, DRC4, DRC8, DSG2, DUSP4, DUSP9, DYSF, EBF2, EBF4, ECM1, EEF1A2, EEF1B2, EEF1D,
EEF1G, EFEMP1, EFHC2, EFNA2, EFNB2, EFNB3, EHD3, EIF3E, EIF3H, ELFN1, ELL2, ELOC, ELOVL2, EMP3, ENAM, ENGASE, ENY2, EP400, EPAS1, EPHB3, EPHB6, EPM2AIP1, EPSTI1, ERFE, ETV4,
EXOC3L2, EXT1, F2R, F2RL2, FA2H, FAM110B, FAM13A, FAM167A, FAM169A, FAM171B, FAM174A, FAM221A, FAM24B, FAM43A, FAM78B, FAM81A, FAM89A, FANCA, FANCL, FARP1, FARP2, FASN, FAT1, FBLN1, FBLN5,
FBN1, FBN2, FBXO32, FBXO38, FBXW7, FCMR, FERMT1, FGD1, FGD2, FGF9, FGFR2, FILIP1L, FLRT3, FLT1, FLT3, FMO3, FNDC3B, FOCAD, FOSL2, FOXA2, FOXF2, FOXI3, FOXL2, FOXL2NB, FRMD4A,
FRY, FSCN1, FST, FSTL1, FURIN, FXYD7, FZD1, GAA, GABRG1, GAD1, GALC, GALR1, GARS1, GBA3, GBGT1, GBX2, GCHFR, GDAP1, GDF11, GFPT2, GGH, GIPR, GJA1, GJA5, GLDC,
GLI4, GLIS2, GLIS3, GLP1R, GLUL, GNAQ, GNPDA1, GOLT1A, GP1BB, GP9, GPCPD1, GPR141, GPR150, GPR153, GPR17, GPR65, GPRIN3, GREB1, GREM1, GRIA1, GRID2IP, GRIK3, GRIK5, GRPEL2, GSDME,
GSN, GSPT2, GSTK1, GSTP1, GTF2IRD2B, GXYLT1, GXYLT2, GYPC, H1-2, H2AC12, H2AC6, H2AX, H2BC12, H2BC12L, H2BC15, H2BC4, H2BC5, H2BC9, H3C7, H4C15, H6PD, HCN2, HEATR1, HECA, HECW1,
HECW2, HINT1, HLA-A, HLA-DPA1, HLA-DRB5, HMGCR, HMGXB3, HMHB1, HNRNPLL, HOMER3, HOXA3, HOXA6, HSF2BP, HSFX1, HSPH1, HTR7, HTRA3, HUNK, IAH1, ICA1, ICAM2, IFI44L, IFITM1, IFITM3, IFNGR2,
IFT74, IGFBP2, IGFBP4, IGFBP7, IGLL5, IGSF10, IGSF9, IKZF3, IL24, IL6ST, IMPACT, INPP5F, IPO9, IRAK3, IRF8, IRX2, ISYNA1, ITGAV, ITGB2, ITGB4, ITGB7, ITSN2, JAG1, JAKMIP1, JAM2,
JAZF1, JPH1, JRK, KALRN, KBTBD13, KCNA2, KCNA3, KCNA6, KCNG1, KCNH2, KCNJ16, KCNJ4, KCNK12, KCNMA1, KCNMB1, KCNQ4, KDELR3, KDM4B, KDM5D, KHDRBS3, KIAA1217, KIF12, KIF21B, KIF26B, KIF5C,
KIRREL1, KLF11, KLF4, KLF5, KLF9, KLHDC9, KLHL22, KLHL30, KLHL31, KLHL34, KLHL9, KLK1, KMO, KMT2A, L3MBTL4, LAMB3, LAMC1, LAPTM4B, LARP6, LARS1, LATS2, LCMT2, LCP2, LDB2, LGALS1,
LGALS12, LGALS9, LGI1, LGI2, LHFPL1, LHX4, LILRB4, LMCD1, LMOD3, LNP1, LOC102724428, LONRF3, LPIN1, LRIF1, LRP12, LRP3, LRRC3, LRRC38, LRRC4, LRRC41, LRRC4B, LRRC66, LRTM3, LSMEM1, LSP1,
LSR, LTBP1, LTBP3, LTC4S, LY6E, LY75-CD302, LYPD6B, LZTS1, MAFA, MAP1B, MAP9, MAPT, MARCKS, MBOAT1, MBTPS1, MCC, MDFIC, MDGA2, MDM2, MED12L, MEGF11, MEIS2, MELTF, MERTK, METAP1,
METRNL, MGAT5B, MGST3, MICOS10-NBL1, MINDY4, MLC1, MLIP, MMACHC, MMP11, MMP17, MN1, MOB3A, MOB3C, MOK, MORN4, MOV10, MPZ, MRAS, MRC2, MREG, MRPL13, MRPS33, MRPS35, MSANTD3-TMEFF1, MSX1,
MT1E, MT1M, MTAP, MTCL1, MTERF3, MTOR, MTSS2, MVB12B, MXRA7, MXRA8, MYBPH, MYLK2, MYLK3, MYO1G, MYOM1, MYOM2, MYRIP, MYT1L, MZT2A, NAALAD2, NACA, NACC2, NANOS1, NANOS3, NAXD,
NBEA, NCALD, NCDN, NCKAP5, NCR3LG1, NCS1, NDST1, NDUFA1, NDUFAF6, NDUFB4, NDUFB9, NDUFS5, NECAB1, NECTIN1, NELL1, NENF, NES, NETO2, NEU3, NFAM1, NFATC2, NFKB1, NHERF2, NIBAN2, NICOL1,
NINL, NKD2, NKG7, NLGN4Y, NLRP1, NLRP3, NLRP4, NMNAT2, NOG, NOL4, NOTCH2, NOTCH3, NPC1, NPDC1, NPIPA8, NPRL2, NRGN, NRN1L, NRP2, NRSN2, NT5DC3, NT5E, NTN1, NTRK3, NTSR1,
NUDT12, NUDT8, OAF, OBSL1, ODR4, OSBPL3, OSBPL5, OTUD7B, PACS2, PALM, PARD6G, PARVB, PARVG, PAWR, PBDC1, PBX1, PCBP3, PCDH18, PCDHGA12, PCDHGA6, PCDHGA7, PCDHGA8, PCDHGA9, PCDHGB2, PCDHGB3,
PCDHGB4, PCDHGB7, PCDHGC4, PCK2, PCSK6, PDE1C, PDE6B, PDGFRB, PDIA2, PDLIM2, PDZRN4, PECAM1, PFKFB3, PFN2, PGBD2, PHACTR2, PHEX, PHF20L1, PHGDH, PICK1, PIEZO1, PIK3C2A, PIK3R3, PKDCC, PKIA,
PKMYT1, PLA2G6, PLAUR, PLCB4, PLCG1, PLCXD1, PLEKHA1, PLEKHA5, PLEKHA6, PLEKHG3, PLEKHH3, PLIN2, PLPP7, PLS3, PLXNA1, PLXNA2, PLXNA4, PLXNB1, PLXNB2, PNMA3, PODXL, PODXL2, POGLUT2, POLL, POMT1,
PON2, PPFIBP2, PPP1R14C, PPP1R16A, PRDM8, PRDX2, PRDX5, PRKCB, PRKCSH, PRKD2, PRL, PRR29, PRR32, PRR36, PRRC2C, PRRT2, PRSS57, PRTFDC1, PRTG, PRXL2A, PSD2, PSD3, PSEN2, PTGFRN, PTH1R,
PTP4A3, PTPN3, PTPRD, PTPRG, PTTG1IP, PYDC1, PYGL, PYGO1, PYROXD1, QSOX1, RAB11FIP4, RAB36, RAB3GAP2, RAB9B, RADIL, RASD2, RASGRP1, RASL12, RASSF10, RASSF3, RBMS3, RBPMS2, RCC1L, RDM1, RGPD8,
RGS3, RHBDD3, RHBDL2, RHOC, RHPN1, RIBC2, RIN3, RND3, RNF14, RNF144A, RNF19B, ROBO1, ROBO3, RORB, RPH3AL, RPL10A, RPL11, RPL13A, RPL15, RPL17-C18orf32, RPL19, RPL21, RPL22, RPL23, RPL23A,
RPL26, RPL27, RPL3, RPL30, RPL31, RPL34, RPL35A, RPL36A, RPL37, RPL37A, RPL38, RPL39, RPL39L, RPL41, RPL5, RPL6, RPL7, RPL7A, RPL8, RPL9, RPLP0, RPP30, RPRML, RPS10, RPS13,
RPS14, RPS15A, RPS16, RPS19, RPS2, RPS20, RPS23, RPS24, RPS25, RPS26, RPS3, RPS3A, RPS6, RPS7, RPS8, RPS9, RSL24D1, RTL3, RTN4R, RTN4RL2, RUNX2, RXRA, SAMD11, SAMD4A, SCARA3,
SCARF1, SCARF2, SCG2, SCN3A, SCN4A, SCN5A, SCPEP1, SDHAF4, SDK1, SEL1L3, SEM1, SEMA3A, SEMA4C, SEMA6B, SEMA6D, SEPTIN3, SEPTIN5, SERPINB6, SERPINB8, SGCB, SGPP2, SH2D3C, SH2D5, SH3BP4, SH3PXD2A,
SHANK1, SIGMAR1, SKI, SLAMF1, SLC12A7, SLC14A1, SLC16A2, SLC16A8, SLC17A9, SLC19A2, SLC22A11, SLC22A23, SLC22A5, SLC23A1, SLC25A25, SLC25A6, SLC29A2, SLC33A2, SLC35E2B, SLC35G1, SLC36A4, SLC37A3, SLC39A4, SLC44A3, SLC45A3,
SLC6A19, SLC7A2, SLC7A3, SLCO5A1, SLFN5, SLIT2, SMAD3, SMARCD3, SMOX, SNCB, SNX22, SNX5, SOX1, SOX11, SOX8, SPAG6, SPATA20, SPEG, SPNS1, SPNS2, SPNS3, SPRY3, SPRY4, SPX, SQLE,
SRC, SRCIN1, SSBP4, SSUH2, ST3GAL4, ST8SIA5, STAB1, STAT5A, STEAP1, STEAP1B, STEAP3, STMN3, STOM, STON1-GTF2A1L, SUCLG2, SUCNR1, SULF1, SUOX, SWAP70, SYCE2, SYCP2L, SYNJ2, SYNPO, SYNPO2, SYT1,
SYT7, SYTL1, TACC2, TANC1, TARBP1, TASL, TBC1D31, TBC1D3E, TBC1D8B, TBCA, TBX21, TCEAL8, TCERG1, TENM1, TENM4, TERT, TESC, TESMIN, TEX19, TEX30, TFAP2A, TGFB3, THBS3, THBS4, THOC1,
THPO, THSD7B, THY1, TIGD2, TJP2, TKFC, TLCD5, TLDC2, TLR5, TMBIM1, TMEM131, TMEM150C, TMEM185A, TMEM221, TMEM44, TMEM54, TMPRSS9, TMSB15B, TMSB15C, TNFAIP8, TNFRSF11A, TNFRSF1A, TNFRSF8, TNFSF10, TNIK,
TNNI1, TNNT1, TONSL, TOX2, TOX4, TPPP, TPR, TRAM2, TRHR, TRIM6-TRIM34, TRIM71, TRIO, TRIP6, TRIT1, TRMT11, TRMT9B, TRPC5OS, TRPM8, TSNARE1, TSPO, TTC23, TTC24, TTPA, TUB, TUBB3,
TUBB6, TUBG2, TUSC1, TXK, UCHL1, UGT8, ULK1, UNC5A, UNC5B, UNC5D, UQCRB, UST, VANGL1, VANGL2, VASH2, VAT1L, VAV2, VCL, VDR, VGF, VSTM4, VWA1, VWC2, WNK2, WNT3,
WWTR1, XK, YES1, YPEL4, YTHDC2, ZBED6, ZC3H12C, ZFP14, ZFP28, ZFP3, ZFP41, ZFP82, ZIC2, ZIK1, ZKSCAN7, ZMYND15, ZNF114, ZNF124, ZNF135, ZNF14, ZNF140, ZNF154, ZNF155, ZNF160, ZNF177,
ZNF189, ZNF197, ZNF222, ZNF223, ZNF253, ZNF256, ZNF257, ZNF260, ZNF280C, ZNF283, ZNF284, ZNF285, ZNF287, ZNF30, ZNF302, ZNF311, ZNF320, ZNF329, ZNF347, ZNF35, ZNF354A, ZNF385D, ZNF415, ZNF418, ZNF423,
ZNF43, ZNF432, ZNF461, ZNF462, ZNF469, ZNF470-DT, ZNF479, ZNF480, ZNF486, ZNF492, ZNF496, ZNF501, ZNF503, ZNF506, ZNF514, ZNF517, ZNF525, ZNF528, ZNF532, ZNF544, ZNF550, ZNF567, ZNF568, ZNF569, ZNF570,
ZNF572, ZNF577, ZNF585A, ZNF585B, ZNF595, ZNF596, ZNF600, ZNF605, ZNF606, ZNF607, ZNF610, ZNF615, ZNF623, ZNF626, ZNF649, ZNF654, ZNF660, ZNF665, ZNF669, ZNF677, ZNF678, ZNF682, ZNF695, ZNF696, ZNF701,
ZNF708, ZNF711, ZNF718, ZNF726, ZNF730, ZNF736, ZNF737, ZNF738, ZNF761, ZNF790, ZNF808, ZNF829, ZNF84, ZNF841, ZNF844, ZNF845, ZNF85, ZNF850, ZNF880, ZNF888, ZNF891, ZNF90, ZNF91, ZNF93, ZNRF3,
ZSCAN1, ZSCAN18, ZXDB

Down-regulated or lower (1095):
A2M, AACS, AASS, ABCA1, ABCA3, ABCB4, ABCG1, ABHD10, ABHD15, ABI3, ABRAXAS2, ACACB, ACBD5, ACD, ACE, ACOT9, ACOX3, ACSL5, ACSM4, ACTR8, ADAMTS15, ADAMTS17, ADAMTS9, ADCY1, ADD1,
ADGRG5, ADI1, ADNP2, ADPRHL1, AEBP1, AFF3, AFG1L, AGAP9, AGO1, AGPS, AHDC1, AHI1, AIF1, AIG1, AK4, AKAP13, AKAP5, AKIRIN2, ALDH3B1, ALDH4A1, ALKBH4, ALOX5, AMIGO1, ANKLE1, ANKRD30B,
ANKRD63, ANTXR1, ANXA5, AP1B1, AP4S1, APCDD1, APLN, ARHGAP18, ARHGAP44, ARHGAP6, ARHGEF39, ARHGEF4, ARL4D, ARMCX4, ARMCX6, ARMH4, ARPP21, ARSK, ASAP3, ASB6, ASB7, ASF1A, ASL, ASPHD2, ASTE1,
ATF7IP2, ATG101, ATG4B, ATG5, ATOH8, ATP2A3, ATP4B, ATP6AP1, ATP6V0D1, ATP8A1, ATP8B2, ATPAF1, ATRN, ATRNL1, ATXN7L1, AXIN2, B4GALNT3, B4GALT1, BACE2, BBOF1, BBS9, BCAR3, BCAS3, BCAT2, BCCIP,
BCKDHB, BCL11B, BCL6B, BDH1, BEND3, BEND4, BEND7, BFSP1, BFSP2, BICD2, BICDL1, BLCAP, BLMH, BLVRA, BMP4, BNIP2, BOD1L1, BRD3OS, BRMS1L, BSPRY, BST2, BTBD9, BTK, C12orf43, C19orf25,
C1orf21, C1QL3, C1R, C2CD2, C2CD2L, C4orf33, C5orf63, C7orf57, CA2, CACNA2D3, CALHM6, CALM3, CAMKK1, CAMKV, CARMIL1, CASP8AP2, CASP9, CBR1, CBR3, CCDC112, CCDC154, CCDC187, CCDC3, CCDC71, CCDC91,
CCNB3, CCNC, CCND2, CCNO, CCR1, CCRL2, CD109, CD163L1, CD164, CD180, CD300LF, CD33, CD34, CD55, CD72, CD79B, CD84, CD9, CD99, CDC40, CDC42BPA, CDC42BPB, CDH24, CDK20, CDK6,
CDON, CENPW, CEP104, CEP162, CEP19, CEP41, CFAP184, CFDP1, CGN, CGRRF1, CHLSN, CHN1, CHRDL1, CHRNA1, CHST2, CHST7, CHUK, CIB1, CIDEB, CINP, CLCC1, CLCN7, CLEC12A, CLEC12B, CLEC1B,
CLEC20A, CLIC1, CLMN, CLSTN3, CMIP, CNPY2, CNPY3, CNTN2, COBL, COL10A1, COL8A2, COL9A3, COMMD2, COMMD7, COMMD9, COPG2, COPZ2, COQ3, CORIN, CPAMD8, CRAMP1, CREB3L1, CREG1, CRIM1, CRISPLD1,
CRYZ, CSF2RB, CSRNP3, CTBP1, CTDSPL, CTHRC1, CTNS, CTSA, CTSB, CTSS, CTSV, CWF19L1, CXCR4, CXXC1, CYB561, CYB5A, CYB5B, CYB5R4, CYBRD1, CYP2U1, DAAM1, DAD1, DAZAP1, DBNL, DCAF16,
DCAF5, DDIT4L, DDX39A, DEMA1, DENND1C, DHX32, DHX57, DIPK2A, DNAJC1, DNAJC10, DNAJC6, DNLZ, DNM1, DNTTIP1, DOK3, DOK7, DOP1B, DPEP3, DPF3, DRC9, DTWD2, DTX1, DUSP3, DUX4, DYNC2LI1,
DZIP1L, E2F2, ECH1, ECHS1, EDA, EDARADD, EEF1AKMT1, EEF1AKMT2, EFCAB11, EFCAB14, EHD4, EIF4A3, EIF4E3, ELF4, EMILIN2, EML5, ENPEP, ENTPD7, EPB41L1, EPOR, ERCC2, ERI2, ERP29, ESAM, ESR1,
EVC, EVI5, EXOC6B, EXTL1, F2RL3, F8A2, F8A3, FAM114A2, FAM161A, FAM163B, FAM174C, FAM193A, FAM219B, FAM229B, FAM234B, FAR2, FBLN7, FBXO34, FCGR2A, FCHO1, FCHO2, FCRLA, FCRLB, FECH, FERMT2,
FGF23, FGFBP3, FIG4, FMN1, FMNL3, FMO5, FNBP1L, FOXL1, FOXO1, FOXO6, FPGT-TNNI3K, FRG1, FSD1, FTCDNL1, GAB3, GABARAPL1, GALNT6, GANC, GAS1, GAS2L1, GAS2L3, GAS7, GATM, GBA1, GBP4,
GBP7, GCA, GCAT, GCDH, GCH1, GFOD1, GFRA1, GIT1, GJD3, GKAP1, GLCE, GLIPR2, GLRX3, GLTP, GLYAT, GM2A, GNA11, GNB1L, GNG7, GOLGA7B, GOPC, GP5, GPATCH1, GPER1, GPIHBP1,
GPNMB, GPR146, GPR155, GPR160, GPR162, GPR174, GPR18, GPRC5B, GRAMD1C, GRAP, GRN, GRPEL1, GSTM1, GTF2H2, GTF2H2C, GTF3C3, GTF3C6, GTSF1L, GUCY1A1, GYG1, GYPE, H1-0, H3Y2, HABP4, HACE1,
HADHB, HAP1, HBEGF, HCLS1, HDDC2, HEATR6, HECTD3, HENMT1, HERC3, HES7, HHEX, HIKESHI, HLA-DOA, HLA-DRB3, HMGN3, HMGN5, HOMER2, HOOK2, HOXD12, HPDL, HRNR, HS6ST1, HSD17B11, HSD17B8, HSH2D,
HSPA13, HYLS1, ID4, IFI27L2, IFI30, IFI35, IFIT1, IFIT2, IFITM2, IFNGR1, IFT27, IFT56, IGFLR1, IL16, IL17D, IL17RA, IL1RAP, ILDR2, IMPDH1, INHBB, INO80C, IPCEF1, IQSEC1, IRAG1, IRX3,
ISM1, ISM2, ITPRID2, JADE2, JHY, KAZN, KBTBD3, KBTBD8, KCNH8, KCNJ12, KCNK6, KCNMB4, KCNS3, KCTD12, KCTD17, KDM1B, KDM4D, KIAA2013, KIF20B, KIRREL2, KIT, KLF15, KLHDC7B, KLHL21, KLHL6,
KLRC4-KLRK1, KLRF2, KLRK1, KPTN, KRABD3, KRTAP11-1, KSR2, LAMB4, LAMP2, LAP3, LARGE2, LCA5, LETM1, LGR5, LGR6, LHFPL6, LHPP, LIG4, LILRA2, LILRB2, LIPT2, LITAF, LMAN2L, LMLN, LNX1,
LONP2, LPAR5, LPCAT3, LRP10, LRP11, LRRC15, LRRC28, LRRC7, LRRK1, LSM10, LY86, LYAR, LYPD3, LYRM2, LZIC, M6PR, MAD1L1, MAEA, MAGED4B, MAML2, MAN2B2, MANEA, MAP10, MAP2K3, MAP3K6,
MAP3K7, MAP3K9, MAPK6, MARCHF2, MARCHF8, MARK1, MBLAC2, MCAM, MCF2L2, MCTP2, MCUB, MECR, MED28, MEF2A, METTL4, MFNG, MFSD1, MGA, MGAT4A, MGLL, MGMT, MGST2, MIDN, MIGA1, MIMS2,
MINDY3, MIS18BP1, MKI67, MKRN1, MKRN3, MKS1, MLH3, MLXIP, MMP12, MMS22L, MNS1, MOCS2, MORN2, MPP2, MPPED2, MPV17L2, MRAP2, MRFAP1, MRFAP1L1, MRI1, MRPL34, MRPL40, MRS2, MSL3, MSL3B,
MSR1, MSRB1, MT1F, MT1G, MT1H, MT1X, MT2A, MTIF2, MTMR1, MTMR3, MTRES1, MTX2, MUL1, MX1, MXI1, MYEF2, MYO18B, MYO1D, MYO5C, MYO7B, MYOZ3, N4BP3, NAAA, NAALADL2, NABP1,
NADK, NAGPA, NAP1L5, NAPEPLD, NAT8, NAV1, NBPF1, NBPF11, NBPF3, NCOA7, NDUFA12, NDUFB2, NELFA, NELFE, NEO1, NEXN, NFIA, NFS1, NHP2, NIBAN3, NINJ2, NIPAL3, NIPSNAP3A, NKAIN4, NLRP6,
NME3, NME6, NMRK1, NOD1, NOP14, NR3C1, NR3C2, NRBP2, NRCAM, NRN1, NSG1, NSMCE1, NT5DC1, NTM, NUDC, NUDT16, NUDT19, NUDT9, NUS1, NXPE3, NXPH4, NXT2, OAT, OCIAD2, OCLN,
ODF2L, OGFRL1, OPLAH, OR13A1, ORMDL3, OSBPL6, OSBPL8, OSR2, OSTF1, OSTM1, OTX1, OXSM, P4HA2, P4HTM, PADI4, PAG1, PAIP2B, PALB2, PALD1, PAOX, PARD6A, PARP11, PARP15, PARP4, PAX8,
PCDHA4, PCDHGA5, PCED1B, PCOLCE2, PDE3B, PDE4DIP, PDGFRA, PDLIM1, PDLIM5, PDPK1, PDPR, PDSS2, PDXDC1, PERCC1, PEX19, PGAP2, PGBD1, PGBD5, PGM2L1, PI4K2A, PIAS3, PIGY, PIK3R1, PINK1, PINX1,
PKN3, PLA2G12A, PLAG1, PLCB2, PLCG2, PLD4, PLEKHB1, PLEKHG4B, PLS1, PM20D2, PMP22, PNMA8B, PNOC, PNPLA6, PNPO, POLM, POLR3GL, POLR3H, POP5, PPARA, PPEF1, PPIB, PPM1E, PPM1F, PPP1R13B,
PPP2R3B, PPP4R2, PPP4R4, PPP6R1, PRCP, PRDM4, PRDX1, PRELID2, PREX1, PRKAR2A, PRKAR2B, PRKCZ, PRMT5, PRUNE2, PRXL2B, PRXL2C, PSMD5, PTCRA, PTGDR, PTGER2, PTPN6, PTPRJ, PTPRK, PTPRS, PTS,
PURG, PWWP2B, PWWP3A, PXMP2, PXMP4, PYGB, PYURF, QDPR, QSOX2, RAB28, RAB31, RAB3D, RAB4A, RAB4B, RAD17, RAD50, RALB, RASA4, RASAL1, RASD1, RASL11B, RASSF4, RASSF7, RBBP9, RBP1,
RCAN1, RCAN3, REEP4, RELL2, RET, REXO5, RFK, RGS9BP, RHEBL1, RHOBTB1, RHOH, RHOU, RIMKLA, RIMS3, RIN2, RING1, RIOX2, RMDN3, RNASE6, RNF144B, RNF149, RNF4, RNFT1, RNFT2, RNGTT,
ROGDI, RP1L1, RPAP1, RPF2, RPL22L1, RPP25, RRAS2, RRP7A, RTKN2, RUBCN, RUBCNL, RUNX1T1, RWDD1, RWDD2A, RYK, S100A10, S100A11, S100A6, S1PR1, S1PR3, SALL2, SAMHD1, SATB2, SCGB1D1, SCML1,
SCML4, SDC1, SDF2, SDHAF1, SDK2, SDSL, SEC14L2, SEC24D, SELENOW, SEMA4B, SEMA4F, SERAC1, SERINC2, SERPINH1, SERTAD3, SETD1B, SFR1, SFRP5, SH2D3A, SH2D4B, SH3BGRL2, SH3KBP1, SHKBP1, SIDT1, SIGLEC10,
SKIDA1, SLBP, SLC18B1, SLC25A13, SLC25A20, SLC25A30, SLC25A43, SLC2A4, SLC2A5, SLC30A4, SLC35A1, SLC35B1, SLC35D4, SLC41A2, SLC44A5, SLC46A3, SLC48A1, SLC6A20, SLC6A4, SLFN11, SLK, SMAD1, SMAD7, SMAGP, SMAP2,
SMIM11, SMIM15, SMIM3, SMIM8, SMOC2, SNAP23, SNX15, SNX21, SNX24, SNX3, SOBP, SOD2, SOX7, SP4, SPAG16, SPARC, SPATA6, SPI1, SPICE1, SPINK4, SPINT2, SPIRE1, SPTAN1, SPTBN1, SPTY2D1,
SRPRB, ST3GAL5, ST3GAL6, ST6GAL1, ST7L, STAC3, STAMBPL1, STAP1, STARD13, STARD5, STAT4, STIM1, STK16, STK32B, STK32C, STK38L, STOX1, STX18, STX7, STXBP2, STXBP5, STYXL1, SUDS3, SULT1A1, SYK,
SYNJ2BP-COX16, SYNRG, SYT12, TAC4, TACC3, TACR1, TAFA5, TAMM41, TANC2, TASOR, TBC1D14, TBC1D3K, TBX2, TCEA3, TCEAL1, TCERG1L, TCF7, TCFL5, TDRD7, TDRKH, TENT5B, TET2, TFAP2C, TFCP2, TGFA,
THG1L, THOC3, THUMPD1, TIE1, TIMP1, TJP1, TLE2, TLE6, TLR10, TLR4, TMBIM4, TMCC3, TMED1, TMED9, TMEM106B, TMEM119, TMEM150A, TMEM168, TMEM17, TMEM170B, TMEM185B, TMEM192, TMEM214, TMEM25, TMEM255A,
TMEM255B, TMEM41A, TMEM53, TMEM74, TMEM86A, TMEM87B, TMEM9B, TMIGD2, TMOD2, TMPRSS6, TMSB4X, TMSB4Y, TMTC2, TNFRSF19, TNK2, TOR1B, TPCN1, TPMT, TRAF3IP2, TRIB3, TRIM14, TRIM36, TRIM38, TRIM59, TRIM6-TRIM34,
TRIM9, TRMT44, TRNP1, TRPC1, TRPM2, TSPAN7, TSPAN8, TSPYL1, TSTD1, TTC5, TTR, TUBA4A, TUBB4A, TUBGCP2, TUSC2, TXNDC15, TXNIP, TXNRD3, TYW1B, UACA, UAP1L1, UBE2C, UBE2D4, UBE2E2, UBE2E3,
UBLCP1, UBXN10, UFL1, UHMK1, UIMC1, ULBP3, UNC13B, UQCC2, UQCR11, UROS, USP11, USP48, UXS1, VAC14, VAMP5, VLDLR, VMA22, VNN2, VPS33A, VPS35L, VPS72, VSIG10L, VSX2, WASHC2A, WBP2,
WDFY4, WDR1, WDR46, WIPF1, XKR4, XKR6, XPNPEP1, YBX3, YIF1B, YIPF1, YOD1, ZBTB12, ZBTB43, ZBTB47, ZBTB48, ZC3HAV1L, ZDHHC23, ZFAND2A, ZFYVE28, ZMYM2, ZMYM6, ZNF175, ZNF185, ZNF217, ZNF274,
ZNF296, ZNF443, ZNF488, ZNF511, ZNF512B, ZNF518A, ZNF552, ZNF584, ZNF594, ZNF597, ZNF625, ZNF717, ZNF747, ZNF772, ZNF783, ZNF799, ZNF831, ZRANB1, ZSWIM5, ZUP1
